Organism: Mus musculus
Source: Enrichr library RummaGEO DrugPerturbations 2025
Set type: genes differentially expressed after treatment with a drug or compound
Resource: https://rummageo.com/

Up-regulated or higher (101):
Abtb1, Acaa1a, Adipor1, Alox5, Ap3s1, Apoc1, Atp13a3, Baz1a, Bmp2k, Bpnt1, Bri3bp, Brme1, Btnl9, Carm1, Ccdc180, Ccr1, Ccr2, Cd47, Cpa3, Cpne1, Csgalnact2, Cyp11a1, Dapk2, Ddost, Dek,
Dhx40, Dnah12, Elane, Emilin2, Endod1, Fam117a, Fcer1a, Gas2, Gata1, Gna14, Gnb4, Grk6, H2ax, H3c1, H3c13, Hdac1, Hdgf, Hmga1, Hvcn1, Ifi30, Igfbp4, Il1b, Ilrun, Rif1, Itga2b,
Kcnj5, Klf13, Lim2, Lrrc47, Ltb4r1, Macroh2a2, Man2b1, Mapkapk2, Mbd2, Mfsd2b, Mical1, Mknk2, Mnd1, Mogs, Narf, Ncor1, Nkg7, Nop9, Or10x1, Palm, Pcyt1b, Pgs1, Pip5k1b, Podnl1, POM121C,
Cap1, Ptp4a2, Pwwp2a, Rab40b, Rbm3, Rfx2, RNASET2, Samd13, Selp, Sema4d, Sfpq, Slc45a3, Slco3a1, Smap1, Smim36, Suz12, Tent5a, Tfdp1, Tm6sf1, Tmem131, Tmem192, Tmem259, Trak1, Trim28, Xylt1,
Zfp691

Down-regulated or lower (298):
a, Adam19, Adam22, Adamts12, Afap1l2, Agmo, Alkal1, Apbb1, Arhgef10, Arhgef17, Arpin, Arrb2, Atp6v1e2, Atp9a, Axl, Bace2, Blnk, Bmpr1a, Boc, Btc, C8b, Cacna1h, Cacnb2, Calcoco2, Calcr,
Caly, Camk1d, Camkk1, Ccdc30, Ccna1, Ccser1, Cd19, Cd79a, Cd83, Cd86, Cd8a, Cdcp1, Cdhr1, Cdkl5, Cdsn, Cdx4, Cep112, Cfap263, Cfap69, Cfap74, Chp2, Chrd, Cldn4, Clec14a, Clip3,
Cnbd1, Cnksr2, Cnpy1, Col16a1, Cpm, Cpxm1, Cxcl9, Cyp26b1, Cysrt1, Dhrs7c, Dhx58, Dlg5, Dll4, Dpy19l2, Drd5, Dsc2, Dsg2, Duox1, Dusp29, Ebi3, Efna1, Egflam, Epb41l3, Epb41l5, Epha7,
Exoc6b, F9, Fam110c, Fam135a, Fam240b, Fam241b, Faxc, Fezf2, Fgd5, Frmpd4, Fscn1, Fxyd1, Fzd3, Fzd4, Gcnt2, Gdf1, Ghrl, Gjb2, Gli3, Glra1, Glrb, Gprasp2, Gprc5c, Gria2, Grid2ip,
Hc, Hepacam2, Hhla1, Hid1, Hif3a, Hivep3, Hpgd, Hspa1a, Igf2bp1, Igf2r, Igsf9b, Il13ra1, Il18, Il1rapl2, Il20, Il20ra, Iqcm, Irf7, Islr, Itga9, Jph1, Jph2, Kcnf1, Kcnmb2, Kcnu1,
Kcnv1, Kif21a, Klhdc8a, Klhl13, Krt6a, Lancl3, Lbhd2, Ldhb, Lhcgr, Lmo7, Lpp, Lrfn3, Lrrc55, Lurap1, Ly6k, Mapk12, Mb, Mcoln3, Meis3, Mertk, Mmp16, Mmrn1, Mpdz, Mpz, Mras,
Mrc1, Mroh2b, Mroh7, Ms4a2, Msmp, Muc4, Mx1, Myo1h, Myof, Mzb1, Naaa, Ncam1, Nckap5, Ndn, Neb, Nek5, Neu4, Neurod4, Nfat5, Nol6, Nr3c2, Nrk, Nsun7, Ntsr1, Oas3,
Obscn, Ocln, Or51d1, P2rx6, Pabpc4l, Paqr5, Pcdha3, Pcdha8, Pcdhac2, Pde1b, Pde1c, Pdgfc, Pdhx, Pdk4, Pgr, Pik3c2a, Pkp2, Plag1, Plekhg1, Plk2, Plxna2, Postn, Pou2af1, Ppp1r9a, Ppp2r2b,
Prex2, Prkd1, Prok1, Prr27, Prr5, Prr5l, Prss23, Ptprk, Ptprn2, Pygm, Rab39b, Radil, Rapgefl1, Rarb, Rassf6, Rbp1, Rbp3, Rgr, Rhbdf1, Rigi, RNASE2, Rnf133, Robo4, Rorc, Rpgrip1,
Rsad2, Rtp4, Runx1t1, Samd5, Cd36, Sdc1, Sdc4, Sema3d, Sema6d, Septin3, Serpinb11, Serpinb7, Serpinf1, Serpinh1, Sgcd, Shtn1, Slamf7, Slc16a12, Slc17a8, Slc18b1, Slc38a3, Slc4a3, Slc5a12, Slc5a7, Slc7a13,
Smoc1, Sox10, Spata13, Spata31f3, Spats2l, Spdef, Speg, Srpx, Stab2, Sult1a1, Syt14, Tanc2, Tgm6, Thbs1, Thpo, Thsd4, Tinagl1, Tle2, Tlr3, Tm4sf1, Tmem255b, Tmem44, Tnfrsf17, Tnmd, Tns2,
Trpm6, Tshz2, Tspan1, Tspan11, Tspan9, Txnip, Ubxn10, Ucp1, Ush1c, Usp43, Uts2b, Vax2, Veph1, Wwtr1, Xaf1, Yes1, Zfp354a, Zfp354b, Zfp532, Zfp827, Zic3, ZNF23, Zp1

Gene list: GSE95771 0 V 4 RUXOLITINIB MOUSE
Study: GSE95771
